Organism: Rattus norvegicus
Source: Enrichr library Disease Perturbations from GEO
Set type: genes differentially expressed in disease samples or models against controls
Resource: http://www.ncbi.nlm.nih.gov/geo/

Up-regulated or higher (225):
Acot2, Acsl3, Actb, Actg1, Add1, Akt1, Aldoa, Aldoc, Alpl, Ap1b1, Ap2m1, Ap2s1, Apoa4, Apoe, Arf1, Arfgap2, Arrdc1, Atp1a3, Atp5po, Atp6v1f, Atp9b, Avp, Bsg, Cacna2d1, Calb1,
Calb2, Calm2, Calm3, Camk2n1, Capns1, Cartpt, Cck, Cd200, Cd63, Chmp2a, Chn1, Cirbp, Ckb, Copz1, Cpe, Cpeb1, Cpsf4, Crlf2, Crtap, Csdc2, Csnk1d, Cspg4, Cspg5, Cst3, Ctss,
Ctxn1, Cyp2a1, Cyth2, Ddn, Dis3l2, Dnm1, Dpp6, Dync1h1, Dynll1, Eef1a1, Eef1a2, Eef2, Ehmt2, Eif3b, Elob, Eno1, Ephb1, Ercc1, Erp29, Fabp6, Fam234a, Fblim1, Fhip2a, Flot1, Fn3k,
Ftl1, Fyn, Gaa, Gabarapl2, Gak, Galm, Gapdh, Gdi1, Gdi2, Gls, Glul, Gna15, Gnai1, Gnas, Gng7, Golga2, Got1, Gpd1, Grb2, Grn, Gstm2, Hbb-b1, Hk1, Hnrnpa3, Hpca,
Inpp4a, Itih3, Kctd13, L1cam, Lamp1, Ldha, Lgals3bp, LOC100363434, LOC257642, 1810009J06Rikl, C19h19orf53, Rnf130, Map1lc3b, Mapk8ip2, Mfge8, Mfn2, mt-Atp6, mt-Co1, mt-Co2, mt-Co3, mt-Nd5, Mt2, Mtmr7, Myl6b, Mylk2,
Myrf, Natd1, Ncdn, Ndrg3, Ndufc2, Nell2, Nenf, Nfyc, Nptn, Nrarp, Nrn1, Nsf, Ntsr2, Olr1469, Or10al7, OLR1696, Oxt, Pam, Pdap1, Pdyn, Penk, Pgam1, Plec, Plekhm2, Plp1,
Pmepa1, Podn, Ppp1r2, Ppp1r9b, Ppp2ca, Ppp3r1, Prkacb, Prkar1a, Prkar1b, Psap, Psmc1, Psmc3, Ptms, Ptov1, Rab11fip3, Rab12, Rab1b, Rabac1, Adissp, Rpl10a, Rpl15, Rpl19, Rpl23, Rpl29, Rpl35,
Rpn1, Rps2, Rps21, Rps27a, Rps29, Rpsa, Rragb, RT1-CE16, RT1-DOa, Scarb1, Scg5, Sec61b, Sirt7, Slc25a17, Slc27a1, Slc6a11, Slc6a8, Sparcl1, Spint2, St8sia3, Stmn4, Stxbp1, Sult5a1, Taf10, Tagln3,
Tecr, Th, Thy1, Timm23, Timp2, Tmbim6, Tmem255b, Tmem259, Tmsb4x, Tomm20, Tomm6, Tst, Ttc3, Tuba1a, Tuba1b, Tubb5, Txn2, Ubb, Vamp1, Vgf, Vps52, Xpnpep1, Xpo7, Yif1a, Ywhab

Down-regulated or lower (375):
Abat Acaa2 Ache Acly Acot7 Adgrl1 Agt Akr1a1 Akr1b1 Aldh7a1 Amd1 Apbb3 Apex1 App Aprt Arhgap39 Atosb Atp1a2 Atp1b1 Atp1b2 Atp1b3 Atp2a2 Atp5f1b Atp5f1e Atp5mc2
Atp5pb Atp5pd Atp5pf Atp6ap1 Aurkaip1 B4galt6 Bag6 Basp1 Bcat1 Bhlhe41 Bin1 Cadps Cadps2 Calm1 Calr Calu Cbfb Ccdc124 Ccng1 Cd9 Cdc37 Cdc42 Cfl1 Chga Chgb
Ckmt1 Clcn3 Clu Cnp Cntn1 Colq Copz2 Coro1b Cox4i1 Cox5b Cox6a1 Cox7a2 Cox7b Coxfa4 Cplx1 Mcpt1 Crip2 Csn3 Csnk2b Csrp1 Ctsd Cyc1 Cycs Cyp51 Dars1
Dbi Ddx3x Deaf1 Dhx9 Dkc1 Dlat Dnaja1 Dnaja4 Dpysl4 Dtd1 Dync1i1 Dynlrb1 Eif4g2 Eif4h Elavl4 Eno2 Enpp2 Epn1 Faim2 Fasn Fau Fbxo2 Fkbp2 Gabrb1 Gabrb2
Gad1 Gamt Gfap Glud1 Gnao1 Gps1 Gpx4 Grina Gsta1 Gstk1 Gstm1 Gstm5 Gstm7 Gstp1 H3f3b Hadha Hadhb HBA1 Hcrt Hmgcs1 Hnrnpu Hprt1 Hsp90aa1 Hsp90ab1 Hsp90b1
Hspd1 Hspe1 Hyou1 Id3 Ina Insig1 Itgb1 Itm2b Klf9 Lcat Ldhb Lep Limk1 Aatk Hbbl1 LOC100362049 Rps24l7 LOC100364212 Rpl19l4 RT1-T24-4 LOC499182 LOC499355 Ndufs6 Rpl32l3 Cox6b1
Rpl23a-ps20 Lsamp Lxn Mag Maoa Maob Map1lc3a Mapt Matr3 Mbp Mdh1 Mif Mobp Mog Morf4l2 Mpc1 Mprip Mpst Mrfap1 Msmo1 mt-Cytb mt-Nd1 mt-Nd2 mt-Nd4 Mtarc2
Mvd Myl12b Naa15 Naca Nckap1 Ncr3 Ndn Ndrg2 Ndrg4 Ndufa5 Ndufa8 Ndufab1 Ndufb10 Ndufb2 Ndufb3 Ndufb4 Ndufb5 Ndufb8 Ndufb9 Ndufc1 Ndufs5 Ndufs7 Ndufv2 Nedd8 Nefm
Ngfr Nme2 Nmu Nnat Nphp1 Nsg1 Nucleolin Oaz1 Olfm1 Pabpc4 Papss1 Park7 Pdha1 Pdk2 Pdlim4 Pea15 Pebp1 Pex14 Pfkp Phgdh Pi4ka Picalm Pin1 Plekha1 Pllp
Pmch Pomp Ppia Ppif Ppp1ca Ppp1cb Ppp1cc Ppp2cb Ppp2r1a Ppp2r2a Ppp2r2b Ppp5c Prdx2 Prdx6 Prnp Prps1 Psmb1 Psmb3 Psmb5 Psmd11 Psmd2 Psmd4 Psme1 Ptgds Ptn
Ptp4a1 Ptp4a2 Qdpr Rab3a Rab5b Rab6a Rabggtb Rack1 Ralgds Rasgrf1 Rbbp7 Rcn2 C8h15orf61 C7h22orf23 RGD1562409 Rpl12l2 Rhoa Rida Rpl10 Rpl11 Rpl12 Rpl13a Rpl17 Rpl18a Rpl21
Rpl22 Rpl24 Rpl26 Rpl27a Rpl28 Rpl31 Rpl36 Rpl36al1 Rpl37 Rpl39 Rpl4 Rpl5 Rpl6 Rpl7a Rpl9 Rplp2 Rpn2 Rps10 Rps12 Rps14 Rps15 Rps15a Rps16 Rps17 Rps23
Rps25 Rps26 Rps3 Rps4x Rps5 Rps7 Rps8 Rps9 Rtcb S100b Scd Schip1 Sdc4 Sdcbp Sdha Sec31a Selenop Sema6b Serpine2 Sirt2 Slc25a1 Slc25a3 Slc25a4 Slc25a5 Slc3a1
Slc4a3 Slc4a4 Sncb Sod1 Sparc Spock2 Stmn1 Sv2a Synj1 Syt11 Syt17 Syt3 Tac1 Tac3 Taldo1 Tcea2 Tf Tma7 Tmem47 Tpi1 Tpm1 Tprg1l Tpst2 Tpt1 Trap1
Tsc22d1 Tspan17 Tspan3 Ttr Tuba1c Tuba4a Uba52 Ubc Ube2j2 Ubxn1 Uchl1 Unc50 Uqcr11 Uqcrc2 Uqcrfs1 Vamp2 Vdac1 Wdfy1 Ywhae Ywhag Ywhah Ywhaq Ywhaz Zfp580 ZH16

Gene set: Dehydration C0011175 rat GSE3131 sample 60
Study: GSE3131
